CPC016 MCF7 24H-cy 208-243-10.0
Homo sapiens, Enrichr library LINCS L1000 Chem Pert

Set type: genes differentially expressed after treatment with a drug or compound
Resource: https://clue.io/

Up-regulated or higher (45):
ABCA1 ABI2 ADCY9 AKIRIN2-AS1 AKR1A1 AKR7A2 ALDH3A1 AMDHD2 AP1M2 APC APOE ARHGAP11A ATP5F1D BAG4 BNC2 CAPG CASKIN2 CCDC106 CD47 CD81 CDKN2D CEP76 CLN3 CYP1A2 DDB2
DDX31 DENR ENDOU EP300 ERGIC3 IDH2 IFT81 IL16 KCND3 LOC100170939 METTL4 NFATC4 NOC2L PRDM5 PROS1 PTK2B RPAP1 SYNGR3 TDRD3 USP14

Down-regulated or lower (25):
CES3, CCL19, DUSP3, ZNF329, KNG1, COL4A6, CTSD, FERMT2, ARHGDIB, WASHC3, HOXD10, C11orf71, COL5A1, NET1, STAT5B, CA5BP1, ATP9A, ANKRD36BP2, BCAR3, ACTB, BMP3, CLINT1, ATP5MJ, DAXX, INO80B
